Vinorelbine-1.5 mg/kg in Saline-Rat-Heart-3d
Rattus norvegicus, Enrichr library DrugMatrix

Set type: genes differentially expressed in rat or human cells and tissues after a compound
Resource: https://ntp.niehs.nih.gov/drugmatrix/

Up-regulated or higher (295):
Xab2, Txnip, Slc38a2, Dusp7, Fos, Ednrb, Gem, Rbm25l1, Tpm2, Hrg, Cd36, Cacna2d1, Klf4, Erg, Vps51, Usp2, Gpr21, Adora3, Myadml2, Bmpr1a, Ddx6, Sertad2, Egr1, Clcn1, Tacr1,
Pts, Map1b, Pgap2, Homer2, Hectd1, Rasa1, Cdc42, Zfp36, G0s2, Rock2, Il6st, Maf, Rhoa, Pcmtd2, Per1, Clp1, Snw1, Sln, Hspb7, Eln, Magt1, Msi2, Pdlim5, Kcnk3, Casq2,
Nfib, Lman1, Hipk2, Slc6a18, Popdc2, Glul, Nptxr, Hip1, Chst10, Rd3l, Klf6, Pnrc1, Scn7a, Cdh13, Hmga2, Phlda1, Kcna2, Camk2n1, Sars1, P4ha1, Mrpl18, Mrpl45, Nedd4, Lrp6, Dcn,
Slc4a4, Cdo1, Ints13, Ca3, Pld2, Dapk1, Ccng1, Slc25a4, Hand1, Oxr1, Foxa3, Ldb3, Hrk, Gda, Smad5, Golga4, Bcr, Tsn, Gpatch8, Ackr3, Lamp2, Csrp3, Retsat, Cxxc5, Zfp36l1,
Hdac5, Igfbp3, Arhgef12, Rpl18, Tnrc6b, Mef2a, Eps8, Loxl2, Ckm, Abi3bp, Suclg1, Mag, Secisbp2l, Tnrc6a, Col5a1, Slc7a9, Chd4, Myo9b, Papola, Tsc22d2, Ahdc1, Csde1, Mxd4, Efr3a, Baat,
Brd2, Cdk19, Cidea, Map3k12, Stt3b, Mtdh, Hadhb, Penk, Add3, Irf2bpl, Ppargc1a, Gnao1, Srrm2, Sik1, Tob2, Ube2b, Rai14, Ak3, Plpp3, Klf9, Mgat3, Tpm4, Pdia3, Ppp3ca, Cpd,
Hacd2, Tsc22d4, Hal, Zeb1, Pum1, Jmjd1c, Cul3, Cblb, Adamts1, Pck1, Tns1, Ube2g1, Atp2b1, Scn4a, Synj2, Tjp1, Akap4, Pnpla2, Pde4b, Fndc3b, Pdk4, Cnn1, Ghdc, Zcchc7, Faap24,
Tor1aip1, Kmt2e, Trio, Aoc3, Vegfa, Gldc, Ebf1, Zbtb7a, Banf1, Isg20l1, Btg2, Hadh, Cpne3, Bgn, Lmod2, Abi1, Pdpk1, Wbp1l, Nf1, Dyrk2, Sorbs2, Qki, Ybx1, Nlgn2, Thada,
Txlnb, Mrpl43, Top1, Ccnd2, Mau2, Wbp2, Desi2, Glod5, Srsf5, Kmt5a, Cisd2, Abcc1, Cavin1, Ttn, Dusp2, Trappc5, Mmp2, Acta2, Enc1, Dst, Tcf4, Stat3, Pecr, Anp32a, Sgcb,
Pabir1, Depp1, Itm2c, Tnf, Flna, Inhbe, Rpp14, Rab8b, Fth1, Med1, Wipf1, Enpp2, Palm2akap2, Mrps5, Trrap, Junb, Ppp1r18, Rabl6, Ppp4r3a, Ttc28, Ucp1, Sert1, Bach1, Mylk3, Prkaa2,
Pxmp4, Creg1, Abra, Wdr37, Klf7, Ccnt2, Alcam, Gja1, Fitm2, Cd47, P4hb, Fasn, Pgap6, Gapvd1, Capn15, Msl2, Rtn4, Ddx24, Ccn3, Cbx6, Pkd2, Dgat2, Camk2g, Pdlim3, Gsk3b,
Bmpr2, Sec14l3, Vamp2, Abtb2, Col4a5, Rgs2, Tagln, S100b, Ehd4, Chd7, Igfbp5, Paics, Arf4, Acsl1, Galnt2, Clic2, Zdhhc20, Eif3a, Hspa5, Mtmr9

Down-regulated or lower (305):
Fabp4, Pdlim1, Arhgap21, Ptp4a3, Shmt2, Dhrs7c, Inpp5a, Tnni3, Hbs1l, Uqcrh, Cox6a2, Vegfb, Dhrs11, Cox8b, Akap17a, Tmem134, Ndufaf3, Sparc, Akr1b1, Cops9, Macrod1, Prdx1, Nek7, Pitpnb, Timm10,
Atp5po, Pkp2, Tpt1, Acadl, Ltap1, Itga7, Coa5, Tspan3, Rps20, Ndufs7, Acot13, Rps19, Slc4a1ap, Fhl2, Pmpca, Micos10, Cryab, Rps6, Pfdn5, Sh3bgr, Mif, Myl3, Mrps7, Cox14, Hcfc1r1,
Ppa1, Slc4a3, Echdc2, Afg3l2, Mrpl42, Mcrip2, Rnpep, Idh3g, C1h11orf58, Uqcc2, Tmem38a, Doc2g, Mcee, Mrpl17, Tmem256, Atp5f1a, Sptbn1, Hspb6, Samm50, Ap2m1, Snrnp27, Churc1, Ugp2, Msrb1, Dpagt1,
Rps17, Rps8, Nrep, Cox18, Fmc1, Rrad, Plpbp, Adprhl1, Habp4, Raly, Stmn1, Lrpprc, Cops6, Kgd4, Mtx2, Rack1, Grpel1, Cox7a2l, Acaa2, Calm2, Sod1, Cfap20, Tmem126a, Atp5mc3, Mrps14,
Acadm, Ehd2, Dnpep, Mrps16, Ndufa5, Ehd1, Etfb, Laptm4b, Cavin2, Hopx, Rps15, Ezr, Crat, Use1, Alas2, C1qbp, Sdcbp, Fundc1, Pxmp2, Psmb3, Ccl5, Hspe1, Fbxw5, Ndufb11, Nnt,
Bzw2, Alkbh3, Acat1, Ndufb10, Trim35, Col4a1, Psma5, Mmp14, Smim7, Arl6ip5, Dennd2b, Hprt1, Apoo, Mrpl16, Phb2, Ndufs2, Rbis, Myh9, Mrps9, Ndufa3, Mrps23, Mybpc3, Cox7b, Wdr13, Acads,
Prdx2, Bola3, Ran, Bri3, Kmt2b, Gclm, Gbe1, Tmem14c, Rps11, Ntmt1, Plpp7, Dsp, Tomm22, Nme2, Smpd1, Tpm1, Rpl23, Mrps35, Fblim1, Bckdhb, Agrn, Rangrf, Pde4dip, Atp5mc1, Gstp1,
Ndufa10l1, Tle5, Immt, Rpl29, Ppp1cb, Zfand6, Psme1, Shank3, Cpt1b, Ndufb8, Eif3h, Vdac2, Timm21, Spink8, Phpt1, Cisd1, Mrpl11, Ldhal1, Jam2, Tmcc2, Mpc1, Ola1, Prph, Urod, Gnb1,
Fitm1, Ybx3, Luc7l2, Ndufv2, Rpl39, Atp5f1c, Tcp1, Rps10, Jtb, Tspan12, Ldha, Araf, Tbca, Cuta, Gpc1, Cox5a, Cope, Mrpl28, Bola1, Tyrobp, Hhatl, Serf2, Mmp15, Smyd2, Dnajc15,
Atp1b1, Vim, Lamtor1, Pacc1, Akt1, Kdelr2, Polr2f, Rpsa, Nap1l4, Slc25a3, Sdhd, Ndufb5, Mlip, Cs, Lsm5, St3gal6, Cycs, Ndufb7, Cops4, Bag3, Rps3a, Vdac3, Gpx3, Lamp1, Nomo1,
Arid2, Trim72, Tmem50a, Ibsp, Mrfap1, Mdh2, Mdh1, Anapc5, Coq3, Ndufaf8, Atp5mf, RGD1561181, Wsb2, Cd74, Tmem65, Emc2, Sdhb, Rtl8a, Ldhb, Tcea3, Naxe, Rpl6, Sec31a, Pkig, Mrps24,
Mfn2, Rpl12, Sparcl1, Wdr1, Fhl1, Tfrc, Cox10, Rpl10, Psmc4, Coq7, Sub1, RT1-Da, Rab11a, Akr1a1, Mrps33, Dusp3, Chchd3, LOC100910973, Slc12a7, Ptcd3, Cisd3, Cav1, Guk1, Alas1, Rpl32,
Psmb7, Coq10a, Hspa8, Atp5pb, Tgm2
